White Adipose Specific Hur GSE130147 1
Mus musculus, Enrichr library RNAseq Automatic GEO Signatures Mouse

Study: GSE130147
Set type: genes differentially expressed between conditions of a GEO RNA-seq study

Up-regulated or higher (250):
Snn, Gpnmb, Gsta4, Eif4a-ps4, Gm11868, Slc39a10, Stk38, Myadm, Slc12a4, Dusp3, Psme3, Lztr1, Fabp7, Plekhg2, Rnf17, F2r, Specc1, Sod3, Gabrg3, Cd59b, Pde2a, Pakap, Fmo3, Tanc1, Triap1,
Raph1, Mfge8, Ppp1ccb, Cd93, Snta1, Atp6v1e1, Usp6nl, Gm14444, GM21962, Sdc1, Tnc, Msh2, Far1, Rasa1, Itga1, Smad2, Stk10, Ear2, Itpkb, Tagln, Pcdhga7, Myo1e, Anxa6, Abcc9, Ppp1r2,
Gpr137b, Dhx29, Dock8, St8sia4, Zfp949, Sema3g, Rock2, Cyb5r1, Tspan13, Calr4, Tns1, Apln, Ccdc88a, Jph1, Rapgef3, Anxa5, Ier3ip1, Ttll7, Trib2, Disp2, Spaar, Ighg1, Gm5578, Notch4, Nek6,
Ankrd29, Fez2, Nrp2, H2bc6, Hook3, Kdr, Fryl, Snrpn, Myo18a, Mylk, Ltbp2, Clca2, Flt1, Actn1, Nova2, Exosc7, Fat1, Prag1, Apbb2, Dll4, Ppm1f, Aspn, Chst2, Fmnl3, Fscn1,
Hbegf, Trim24, Shroom4, Pigb, Kpna1, Zfp968, Mustn1, Adamtsl2, Ston1, Mink1, Adgrf5, Fntb, Pacc1, Ets1, Lama3, Rin3, Sh2d3c, Gimap8, Atp6v0e, Acta2, Ankrd40, Lrp8, Cdk17, Postn, Afap1l1,
Plcb4, Castor2, Ric3, Hspg2, Cdk18, Prex2, Cilp, Tnfaip8l1, Irgq, Ackr4, Hspa4l, F8, Prelp, Igkv17-127, 1700029F12Rik, Tie1, Mettl16, Farsb, Rgl2, Kank3, Zfyve28, Irx3, Ptprb, RP23-316L10.2, Matk,
Adarb1, Unc79, Stap2, Fam120c, Myh15, Robo4, Sema3e, Sptbn1, Cyp4b1, Mmp12, Filip1l, Ccn5, Cystm1, Sfrp5, Ushbp1, Herc2, Bicd2, Aldh1a3, Rasip1, Csrp1, Rbm28, Fgd5, Gpr50, Timp4, Plxna1,
Wdr18, Gpihbp1, Mtarc1, Rtl8a, Map4, Blvra, Erg, Flna, Epn2, Cep192, Tmem204, Mrc2, Septin11, Ehd3, Jcad, Ubap2, Cks1b, Rab9b, Slc5a7, Hspb7, Lep, Mrtfb, Osbpl8, Dnajb13, Arhgap31,
Npas4, C1qtnf9, Prkch, Sox18, Prrg3, Sh3bp5, Fabp5, Stard9, Bcl6b, Ywhah, Cyb5r2, Btnl9, Jade3, Gpr4, Cert1, Deptor, Kpna4, Crtac1, Ablim3, Myo10, Syp, Mylip, Rtl8b, Palld, Dock4,
Sdk2, P4ha2, Prep, Abcg2, Hecw2, Vps53, Spry1, Mast2, Angpt2, Cep104, Zfp106, Btc, Lonrf3, Dnmt3a, Col28a1, Zfp366, Chmp5, Myl12a, Rhoc, Sanbr, Meox2, Esam, Pola2, H4c8, Arap3

Down-regulated or lower (250):
1700113H08Rik, Aatf, Abca4, Abi3bp, Accs, Acsm3, Adamts19, Adamtsl1, Add3, Adgrb2, Adgrd1, Agrn, Aldh1a2, Ano1, Apoc1, Arsg, Asic2, Bnc1, Astn2, Atp1b1, B3gnt9, Bag4, Bco2, Begain, Bhlhe41, Bmpr1b,
Boc, Brdt, Bspry, Btd, C6, Cacnb4, Cadps2, Camsap3, Capn6, Catsper2, Ccdc122, Ccl21d, Cd24a, Cdh11, Cds1, Cep170b, Ces1f, Cfap300, Chchd5, Cldn10, Cnksr1, Col27a1, Col6a4, Cracdl, Crb2,
Csrp2, Ctf1, Ctso, Cyp2e1, Cyp7b1, Dcaf12l1, Derl1, Dkk3, Dlst, Dlx4, Dmkn, Dnah1, Dnai2, Dpt, Dpysl5, Drd1, Dync2li1, Dyrk3, Dzip1, Efna5, Efs, Elmod2, Emp2, Emx2, Enpp2,
Epb41l4b, Epha1, Ephb6, Erbb3, Espn, Fabp3, Faim2, Fam184a, Fbln1, Ffar2, Fgf1, Fgf7, Flrt1, Gata6, Gjb3, Gjb5, Glis2, Gphn, Gpr161, Gsdme, Gstp1, Gsr, Gvin5, H2-Q10, Hcar2,
Hdc, Hmgn2, Hypk, Ifi27l2b, Igsf3, Il1rapl1, Il22ra1, Ildr2, Inpp5j, Iqank1, Isl1, Itih4, Kat2b, Krt18, Krt19, Krt8, Ky, Lamc3, Lgals7, Lgi4, Lonrf2, Lpar2, Lratd1, Lrrn4, Lrig3,
Lrrc1, Lrrc18, Lrrc4, Lrrc41, Lsr, Lypd1, Mapk8ip3, Mapkbp1, Matn4, Mdfic2, Meis2, Mmp23, Mmp9, Mpzl2, Mthfsl, Mybpc2, Myo5b, Myrf, N4bp2l1, Nav3, Nek5, Neo1, Nhsl1, Nkain4, Nmnat3,
Nnt, Npcd, Nrxn2, Nsun3, Ntng2, Nxnl2, Nxpe5, Oplah, Osr1, P3h4, Paox, Parm1, Pate13, Patj, Pbx4, Pde1c, Pdia4, Phkg1, Pigv, Pkdcc, Pkhd1l1, Pknox2, Plat, Plekha4, Pnrc2,
Pon1, Ppl, Ppp2r2b, Ptk7, Ptpn3, Pygo1, Rasl10b, Rdh10, Rhpn2, Rimklb, Rnf43, Rpl11, Rpp25, Rspo1, Rtn1, Scn3b, Scrn1, Selenom, Serpinb1a, Setbp1, Slc23a4, Slc39a4, Slc67a1, Smtnl2, Sntg1,
Sorcs1, Sox12, Spag6, Spats2l, Spint2, Spire2, Spns2, Stk26, Stmn2, Sv2a, Syne1, Tbx18, Tbx4, Tcea3, Tenm3, Tgm1, Thbd, Tkfc, Tmc4, Tmem132c, Tmem151a, Tmem255a, Tmem63a, Tmem98, Tnfrsf11b,
Tnk1, Tnpo2, Traf3ip2, Trdv4, Trim43c, Tuba8, Ugt1a6a, Ugt1a7c, Unc93a, Upk3b, Usp35, Vat1l, Vps37d, Wasf1, Wdr95, Wfdc1, Wfikkn2, Wnt2b, Wt1, Zbed3, Zbtb7c, Zfhx4, Zfp503, Zfp947
